Organism: Homo sapiens
Source: Enrichr library LINCS L1000 Chem Pert
Set type: genes differentially expressed after treatment with a drug or compound
Resource: https://clue.io/

Up-regulated or higher (66):
ACAA2 ADRA1A AK2 AKAP13 AKR1C1 ALDH18A1 ARHGAP11A ASCL1 ATXN2L B9D2 BAX C6orf47 C6orf62 CBLL1 CCDC92 CCL18 CDC14B CDS2 CIB2 COCH COPZ1 CPNE6 CPSF7 CYBB CYP1A2
DBF4B DCAF11 DOCK2 DPT DRD1 DYRK1B EHD1 EID1 EMC7 ENPP1 EPS8 FLT1 HNRNPA3 IER3IP1 IFT81 IL16 ITCH ITGB3 JUN KIF5B LAMC3 MFNG MIF MLN NKAPD1
NOX1 NPAS1 NPBWR2 NR2F6 NR4A3 NTRK2 PCCB PDZK1 PMP22 PMPCA PNLIPRP2 RAMP2 RARB RRN3 ST3GAL6 WASHC4

Down-regulated or lower (89):
AASS, ABCA5, ABCD2, ABHD2, ACAA1, ACKR2, ACTB, ADAM11, ADH5, ALX3, AMACR, AMDHD2, ARHGAP25, ARID5B, ARL4D, ARPP19, ASPN, ATG12, AURKA, BHLHE40, BRD3OS, BSPRY, C2CD2, CALU, CASP10,
CCHCR1, CCL5, CCN2, CCR9, CENPC, CEP76, COL19A1, COQ8A, CREG1, CTF1, CTRL, CTSD, CUL4B, CYLD, CYP27B1, CYP3A43, CYP4A11, DAXX, DBI, DEFB1, DOC2B, EGFR, ELAC1, FAM149B1, FDFT1,
FKBP4, FLJ42627, FNBP1, FOXC2, FUBP3, FUT3, GABRR2, GDI2, HAND2, HOXD10, INPP1, ITGB3BP, JADE2, JMJD6, JPT2, KIF14, KLHL21, LLPH, LPGAT1, MAP2K5, NNT, OXA1L, PAXBP1, PNMA2, PRC1,
PRDM1, PTPN21, RAB11FIP2, RAC2, RAD9A, RBKS, SESN1, SH3BP5, SKIC2, SOX11, STAT3, TMCO1, ZNF10, ZNF586

Set: CPC011 A375 6H-doxorubicin hydrochloride-10.0
